Organism: Homo sapiens
Source: ChEA3 benchmark signatures
Content: genes that go up after a single transcription factor is knocked out, knocked down or overexpressed (GEO study)

Genes (392):
PTPRF RPS24 EIF4A1 ILF3 KPNA4 RPSA RSL24D1 RACK1 RPS13 PACSIN2 FUS HNRNPA1 RTN4 RPL36 GNB1 SEPTIN6 DSG2 MYO10 ADAM10 PICALM NACA FTL SDC1 EIF3E RPL11
PTMA CSDE1 ATP1B1 MYBL2 HMGB1 PTP4A2 SYNE2 SEL1L3 RPS28 S100A6 APLP2 RECQL4 KRT13 IPO7 MICB ADAM9 YBX3 RPS26 SLC2A4RG PCBP2 CLDN1 SERPINA3 RPL27 MTHFD2 GGNBP2
FLNA ANXA1 RPL38 NUCKS1 FGFRL1 RPL21 LMNB1 TSPO SSB RPS3A IRAK1 EPCAM RPL26 RPL35A FBL RPL7 FDCSP HNRNPK PABPC1 ADAR XRCC6 RPL39 CERS2 GRB10 TPD52L2
PLXND1 CDK2AP1 SMC4 ABLIM1 CD9 XPOT CHCHD3 CAV2 MPRIP ANXA4 SNRPD3 SOX9 ITGB4 PGK1 TMEM123 HSPA8 HNRNPU RPL23A LRATD2 VDAC2 IFI6 LRRFIP1 WASF2 KHDRBS1 ATP1A1
CXCL1 SPTBN1 MYH7B MATR3 CYRIB DDR1 REPIN1 H1-0 ERP29 TAF15 LAD1 PYGB SSRP1 SLC25A3 MYL12B CD46 ANLN YWHAZ POLR1G TMBIM6 EIF3C BTN3A3 IGFBP3 SKP1 GPRC5B
RPL28 SLC12A2 SRSF2 SLC20A1 IL1RAP RPS17 E2F1 NPM1 TIMP2 RAB7A SNRNP200 RPS7 DHCR24 S100P NFE2L1 PTPRK PRRC2A AGRN LAMA4 RPL3 EGFR MYC TUBB2A HNRNPD CLIC1
RTN3 S100A11 RCN1 ANXA2 PLSCR1 ITGB8 CDK5RAP3 RPS21 COLGALT1 UBA52 MLEC EIF5 SYNCRIP IARS1 SNRPF RPL36AL HSPB1 RPL9P8 S100A10 TOMM20 RPLP1 RPS18 RPL23 RPL37 PEBP1
HNRNPA2B1 ADGRG1 RANBP1 LARP1 RPL6 NUDC DNAJB6 ATP5F1E SLC7A5 PRPF38B PRDX1 GABRP RPL31 ITPR3 GPX2 FXR1 FST NEFL NOMO3 RPS5 EIF4G2 SPATS2L KPNB1 G3BP1 GDE1
RPL4 YWHAH VPS26A SRPRA YY1 HSPD1 CNOT1 TPT1 CSE1L SRSF3 PTP4A1 FTH1 SUB1 CCND1 FGFR4 TMPO DDAH1 CTSC GLO1 GNAS CSNK1A1 HMGB2 SYPL1 NOP58 SLC44A2
PSMA1 YBX1 HSP90AA1 APOL1 TSPAN15 SELENOW TOP2A RPL34 PCSK9 RPL14 MCM3 RBM39 NRDC VCAN AXL JAG1 ETS2 CDV3 B4GALT5 ECT2 LDHA IQGAP1 WIPF2 RPS27 RNF145
MT-ND4L AP2B1 SQLE RAN SAMD9 CISD3 FAM3C CCT5 APP ANXA5 TPX2 F2RL1 GMPS ATP2C1 LGALS4 ORMDL3 YWHAQ UBC RPLP0 SLC22A5 SMARCE1 PPA1 ERBB2 MYO5B ATAD2
STIM1 THBS1 TCP1 DDX39B LAPTM4B PLAAT3 IFI27 TPM1 ST13 HSPA9 H2AZ2 MAL2 RPL17 SUMO2 TMSB4X RPL27A CBX1 TSPAN3 HMGCS1 GIPC1 LAMC2 CTNND1 MRPL45 SRP9 SET
KRT23 CYCS HDAC1 SLC7A11 NQO1 CANX RPS16 RPL3P4 EIF1 RPL22 EIF2S1 APH1A TFRC IGF2BP2 SFPQ SOAT2 CFL1 IDH1 LIPH ALCAM TXN CD59 RPS25 ARF4 PCDH1
NASP MGAT4B MYH9 ZNF664 MCM7 PPP1CC ITPRID2 DIAPH1 CCN2 RHOA BACE2 RPL5 PABPC4 PA2G4 RPN2 SVIL CNBP FZR1 SOAT1 MYOF CBX3 RPS11 RPS4X NETO2 RBM17
TGOLN2 EPB41L2 NPIPB3 PLP2 DAG1 RPS27A ITGA6 ANP32B HNRNPH1 SLC3A2 TUBA1B GPRC5A HUWE1 JUP RPL32 RPS6 CMTM6 PCNA PIEZO1 MT-ATP8 RPS15A ATP6V0E1 SMPD4 CALU ST14
KTN1 TPM3 VCL RPL19 RPS10 GALNT1 PDCD5 TGFBI RPL23AP42 RPLP2 NCOR2 RPS23 NUCLEOLIN CDK16 TCOF1 RPS14 PTGES3

Experiment: EHF KD CALU3 HUMAN GSE63397 RNASEQ UP
